4-Hydroxynonenal 5283344 human GSE2397 sample 3083
Homo sapiens, Enrichr library Drug Perturbations from GEO

Study: GSE2397
Set type: genes differentially expressed after treatment with a drug or compound
Resource: http://www.ncbi.nlm.nih.gov/geo/

Up-regulated or higher (263):
ADRM1, TCEAL9, TP53I3, RFK, DAD1, BAG3, HMOX1, ADM, SNHG8, ZFAND5, SFN, CTSL, CCT4, MFSD1, UBC, TSPYL2, LOC654342, GABARAP, DNTTIP2, ZNF267, RRAGA, ZNF394, KRT10, ATP6V0B, SAT1,
HTATIP2, RAB13, FAM21D, SNHG32, RPL24, NQO1, MANF, NAA50, SOD1, GLA, MTIF2, MT-CO1, TXNRD1, PPP1R15A, RPL36A, GABARAPL2, ZFAS1, CEBPB, PSMD14, STIP1, HYOU1, ALDH2, EIF3H, SERTAD1, ARRDC3,
NBPF10, UBB, MRPL18, UPP1, SFTA1P, SELENOS, BRD2, POMP, TAF7, RPL19, TFRC, RRAGC, NABP1, BCL10, PFDN2, TUBB4B, HSPA8, RPS18, DEDD2, BLOC1S2, PPP1R18, CTR9, RPL12, DNAJB1, ODC1,
HSP90B1, GPN1, HSPA5, TPT1, ZMPSTE24, SPHK1, MTCH1, ZNF697, LAMP1, SUN3, DNAJB4, RPS27L, TMBIM6, PSMB4, TYW3, PTP4A1, DNAJA1, MAP2K3, KLF10, MIR4435-2HG, MIR22HG, CLK1, CSRP1, HERPUD1, RPS27,
ACADVL, PTPRO, RAB5IF, FOLR1, FTH1, RPL30, DYNLL1, MMADHC, CDC37, GNPDA1, ATP6V1F, NXF1, BEX3, BOLA2, PEA15, RYBP, CD63, CLU, FOS, ABL2, H2BC12, PHF23, MIR663AHG, PSMB7, SRP14,
IER5, EGR1, H2AC19, NOL8, STX3, P4HA2, RPS26, RPL37A, FTL, GADD45A, TUBA4A, CCN2, RNASEK, MALAT1, SEM1, NFKBIA, ATP6V0E1, WASHC2C, UFD1, NME1, RARA, LSM1, GCLM, SELENOW, HSPA6,
MAPRE1, NPC2, SNAPC1, GEM, ALAS1, SNHG6, SRXN1, RPS20, CALR, HSPE1, ATP6V0D1, AHSA1, CENATAC, WASH7P, H2BC12L, CHORDC1, VDAC2, RPLP0, ZFAND2A, ACVR1, HSPH1, RBM23, YWHAG, RPL26, FKSG49,
GSTO1, TNFRSF12A, NOP58, LOC100507328, ATP6V1A, KRT18, BCAS2, RPS11, HSPA4, DNAJA4, ELOC, GADD45B, RPS6, AMOTL2, TCP1, TPP1, RPL13AP6, MAP1LC3B, ANXA1, PSMD11, MT-CO2, CHCHD10, CLTA, TMA7, FOSL1,
RNF139, ATP6V1G1, ATP6V0C, CACYBP, RGS2, FOXD1, NEU1, SELENOK, DDX39A, MICA, EEF1D, SPPL2A, ATP6V1B2, LOC100507455, NUDT9, P4HB, ST13, HEXB, MT-ND2, PSAP, HSPB1, PRR13, PHYH, RPL23A, SNX3,
ATP6V1C1, PPDPF, NBPF11, RPS17, PSMC5, TUFT1, HSPA1B, TMBIM1, FTH1P5, MGST1, EIF5, NUCB1, RPL13A, SAT2, SERPINH1, OCIAD2, OAZ1, SLC3A2, RPS19, SLIRP, NFKBIZ, TENT4B, DUSP5, BLVRB, DNAJB11,
H2BC5, PSMC1, ZNF410, RPL3, MAFF, HIKESHI, LAMTOR1, HSPA4L, PTDSS1, ANXA5, NACA4P, HSP90AA1, SMG8

Down-regulated or lower (337):
NARS1, KPNA2, KIF14, CYFIP1, GET1, KIF2C, HMGB2, NDUFS2, DYNC2I2, SH2B3, DPM1, SNRPD2, C19orf48P, MELK, PBK, AFG3L2, KIF4A, MARCKSL1, CKS2, PHGDH, CENPK, SNRPG, LTA4H, HNRNPC, XPOT,
SNHG16, RBBP7, INSIG1, RAD21, CCNA2, UBE2S, EFR3A, NDC80, RPL18AP3, MT1X, NUDT19, RAB8A, CDK2, SKA2, UQCR10, NDUFS5, MIR1244-3, DBI, NORAD, CENPA, C1QBP, CDCA7L, HNRNPAB, RPL22L1, CAPZA1,
CDC123, UHRF1, LSM7, C2CD2, LMNB2, TPX2, H3P6, FBL, RFC4, PRC1, ZWINT, ATP5F1A, HNRNPUL1, PRPF8, PARK7, SUPT16H, SSR4, ATP5F1B, RPL27, MND1, CEP55, NUDCD1, CENPW, AP3S1, XRCC5,
MT1H, ANP32A, TOP2A, RAN, LBR, HIF1A, RPL8, MT1HL1, WASHC5, ALDH18A1, RUMY4, MCM2, SEC31B, COX8A, GPI, CCNG1, CPOX, CS, SET, PRDX3, GTF2IP1, SUMO2, CKAP5, RAD51AP1, ECT2,
PTMAP5, TMX1, NPTN, SPC25, DDX21, ATIC, MTHFD2, SLC7A5, ETFA, MAD2L1, EXOSC8, DNMT1, MT-CO3, PEBP1, EIF4A3, USP1, DSG2, STK39, PCK2, HJURP, PPIA, CDKN3, SUMO4, LSM6, SDHAP1,
DEPDC1B, SNRPA, ATP5F1C, PRIM1, GINS1, SMC4, RHOA, RAB6A, IMPA1, ZFAND1, MSMO1, INTS13, PAICS, ALDOA, APOBEC3B, PSIP1, MCM7, TMBIM4, BZW2, GGCT, DLGAP5, OAT, UBE2T, DDOST, EPRS1,
PPP1CC, SSR3, SSRP1, PTTG1, NDUFAB1, MCM4, DGCR6, MTHFD1, AURKA, MORF4, UGT8, HMGN2, CPNE3, CETN3, MT1E, ASNS, TMPO, CBX3, SERBP1, DDX39B, CDK4, PABPC4, POLD1, SRPK1, MRPL10,
DLD, IDI1, EIF2S3, TIPARP, FABP5, DENND6A, DONSON, HAUS1, HDAC1, ITGB3BP, PMPCA, NUP93, PHF10, MKI67, MED30, TIMMDC1, ME2, ERCC1, CDK1, NIPSNAP2, LRBA, NPDC1, HNRNPA1, SRP9, EIF4A1,
CDCA8, H2AZ1, SMIM19, CAPN2, ARL6IP1, AARS1, ATP5F1D, ACAT2, NCAPD3, LOC100505584, NUF2, UQCRC2, SLC25A5, RACGAP1, CBX1, RBMX, PGAM1, NUSAP1, NAE1, ACTL6A, DARS1, PCBP1, DTL, RRM2, RRP1B,
MRPL37, RPIA, EIF5A, BUB3, EIF3E, RPL4, SHCBP1, SPTSSA, TTC19, ALDH9A1, ATAD2, DYNLT1, LYPLA1, ANP32B, HNRNPA1P10, TUBB, EIF4EBP1, PFN1, SETP4, KIF11, DECR1, SNRPD3, RPS14P3, NUP85, SELENOF,
BAG6, SACK1D, OXCT1, MRPL13, ISOC1, NCAPG2, MSH2, UBE2C, ESPL1, TOPBP1, NEK2, RSL24D1, AXL, FANCG, CALM2, UQCRC1, PSAT1, POLR2E, TSPO, DEK, YWHAB, YWHAQ, DBF4, PRKDC, NCAPD2,
PCLAF, SUCLA2, DHX15, CCN1, KIF18B, FEZ2, SRSF9, TYMS, CCNB1, PCNA, UBA2, FOXM1, ANXA2P2, EIF4H, SEPTIN10, PTMA, NUDT21, ELOB, CLIC4, RRM1, SMNDC1, UAP1, TUFM, GTPBP4, PPA1,
VBP1, TMEM123, DUT, LMNB1, HMGB1, CKS1B, MDH1, IARS2, PGM1, NUP107, LDHA, BSG, SLC38A2, SLC25A39, CYP51A1, MT1F, PLK1, GOT2, PSMG2, NCKAP1, SLC39A10, FDFT1, CSE1L, GPX1, PNMA1,
UBR7, SNRPD1, XRCC6, DCK, HAT1, ACLY, BUB1B, DLST, CCT2, ARMC1, ILF2, TKT
